WEE1 knockdown 96h HCC515
Homo sapiens, Enrichr library L1000 Kinase and GPCR Perturbations

Set type: genes differentially expressed after knockdown, knockout, mutation or overexpression of the named gene
Resource: https://clue.io/

Up-regulated or higher (300):
UBXN6 ITGB1 FAM224A SPATA31C2 NPVF ZNF695 ADGRB3 ZNF814 BTN2A2 ABCB11 SLC35F5 UBQLN3 KLHL20 ZFP2 FASTKD2 SIRT5 OR7A17 GRM7 CASP2 AKAP8L SNRNP200 TRPC5 PARD6B EPPIN CYTH2
ATP8B3 ASIC3 KCNJ10 RBM48 FBXL8 SPATA1 IBTK ZNF234 GSG1 COQ8A ANP32CP COL19A1 PPP1R3A ZNF221 BTG4 MAP2K5 THAP3 TTPA HBP1 XIAP ATP6V1D FAAP24 TRDN MKRN1 OSGIN2
PURG SLC25A30 PMS2P2 LOC100127886 SBNO1 NPY2R DDR1-DT RNF6 CLPX ZBTB1 GPR135 HRH2 RPL21 ENOX2 ABCC9 OPN1SW P2RY1 PHC3 LMNA SOCS7 ZHX3 PCDHGA11 RLBP1 RPP38 LOC100287483
RGS12 OR2F2 ZNF391 PRPS1L1 CUL9 ZNF132 NCLN TLX2 ZNF225 RFX3 MTSS2 TTC22 SIGLEC8 CYLC2 LRRC75B ZNF780B ELOA2 ATP1B4 TBX4 CDH20 EPHA5 ZNF324B STAM2 COLQ VPS50
SLITRK3 ADGRV1 ZBTB3 LRP5 KIAA1654 RGS7 OTUD7B DNAI2 NPBWR2 SORBS3 STAMBPL1 STAP2 MYOZ3 H2AC18 FAM13C CASS4 CD209 VHL AZGP1P1 USP22 CCT8L2 TSC22D2 ACBD3 CEP290 TIMM8A
ZNF442 AP2A2 DDX4 PSMD9 RPL37 CORO1B CASKIN2 DENND6B LATS1 TCN2 TAF7 PRO2964 SYNGR4 SLC6A2 ZNF223 MRTFA ADAM5 RNFT1 OR11A1 RTF1 SGSH EXOC6B MMP16 ADRA1A ASCL2
H2BC11 OR1A2 GNPDA1 HS3ST3B1 MAP1LC3B NOP14-AS1 TUBG2 SEC14L3 ANKMY1 IFT54 LPAR4 RNF123 MLLT10 STK11 PCDH11Y RPS13 ZSCAN2 LCOR TPT1 GOLGA6A ATXN3 RASAL2 TLR4 ZC2HC1C SCRN3
WWP2 RND2 TMEM50A SQSTM1 RFPL3 KPNA3 ADAM22 POLR3C PMS2P3 CAPN10 LINC00115 CRCP RPL32 PPARA DLGAP1 MID2 KRT84 CCDC144A ITCH ARFGEF2 DOP1A ADH7 SMARCD2 ERGIC3 SNX2
CCL16 GJA5 USE1 KRT36 KLHL28 ZSCAN12 CEBPA LOC100093698 CHRNB4 FBXO22 CTAGE11P SBF1 SMAD6 COPS8 GRTP1 BPESC1 RXFP3 NAGLU PHF14 TRMO SLC4A10 AGBL3 SOS2 NFU1 CFDP1
ZNF768 SLC35F6 GABARAPL3 CDS1 GUCA1A TSKS ZMYM5 EPM2A PPIA SLC24A1 BLZF1 GUCY1A2 SOD3 AP4E1 SPAM1 IL17A CCDC85B TCP11 HLA-DRB6 MAU2 TRMT44 SOX30 LOC1720 PRKAA2 RAD9A
MYO19 CCDC22 SLC16A5 BAIAP2 RPL5 NDUFB7 OR10H2 GLRA3 LUZP1 ADGB RAP1GAP RPL23A RPS18 DVL1 PKDREJ KNL1 VENTXP1 RBMXL2 LMO7 USP19 GFM1 FAM182B CPEB3 RARB TNP2
FEM1B GPR85 GPATCH3 PINK1 SLC25A31 MAP3K6 TAF13 OR1E1 CDC14A YOD1 TRPM3 RPL27 DDX28 LRP10 AGAP2 SHH LOC441601 PEX16 WDR45 ZNF484 ETV3 NYX MC2R CFAP46 TMOD2

Down-regulated or lower (300):
ADRA1D, AK2, YY2, ACIN1, SNTG2, TRAF2, PIDD1, AVP, PUS7L, HOXB8, CDC25C, MEAK7, TPSG1, GLP1R, C13ORF41, ZSCAN32, PAXBP1, CLDN11, RANGRF, TRPM6, TNK1, AP3B1, FASTKD4, CAMKK2, ANKRD34C,
TMLHE, ERC2-IT1, LBX1, VDAC3, SCAND2P, INSRR, PRAMEF12, PAGR1, DKFZP434A062, FAM162A, ASIC2, GP9, NVL, MGAT5, IL5RA, KRT83, ACSM1, DSCC1, TMEM209, ZBTB17, DNMT1, PPP2R2D, PDGFB, ITGAE, FASLG,
ZNF280A, NEMP1, INCENP, RAB27A, ICMT, EFR3B, PAX5, PTPN1, NCOR2, EP400, KCNIP2, CDX4, GFRA2, IRS4, FBXW10B, EPRS1, TTC21B, GRM1, RGP1, HOXA6, CYP2U1, IL11, RGS11, HEYL, APAF1,
MT4, EPOR, CSF2, KCNAB3, LOC100130331, NPY6RP, RPL13A, CHRNB3, MYH15, CPNE7, SLC28A2, ATAD5, BAZ2A, TYMS, MMP25, GNB3, PHF3, KCNK7, KIR2DS1, QSER1, ADRB3, PCDHB1, PACC1, NAT10, CENPM,
MTOR, LINC00574, RIC3, GART, KCNJ9, KSR1, HOXA2, DLX6, LHCGR, DRICH1, DNAJB12, ANKRD26, OSBP, KIR3DL3, BCL2L2, ZNF384, ZBTB32, PSG11, ELSPBP1, HECW1, CCT8, SLC6A7, ELOVL5, AOC2, KRT32,
NDST4, PRDM2, PHF24, ZFHX2, XRCC4, CKAP5, CHRNA6, KIR2DL5A, PDX1, ECEL1, TEX28, MTNR1B, GDNF, COPS7A, MAP2K6, ADGRE3, NT5M, ZIC4, ZNRF4, COMMD9, KRT38, P2RX6, GRP, LOC100134713, ZMIZ2,
RSU1, KLF15, PCDHA5, TIMELESS, CEACAM4, PTGDR2, BUB1, ATG10, NPTX2, OR1F1, MOGAT2, BTN2A3P, GRIP2, GNRH2, NRF1, GMEB1, HCFC1, EML2, GPR50, SAMD14, SIT1, KIR2DL2, STAU2, TCOF1, NOL12,
SLC22A14, FAM114A2, ERCC6L, LYZL6, ADM2, SMC2, IRGC, BTRC, VPS13B, ADAM19, LILRA3, MAN1A2, ZNF280B, DRD2, DCHS2, NAALADL1, DDIT4, AMELY, ST3GAL4, PCNX2, CST8, NR6A1, GRM4, PCBD1, ST6GALNAC2,
CRHR1, TBC1D29P, KRT35, LOC100129648, CNGB1, GFRA3, ZP2, H2BC15, GSK3A, GPX5, POLR2K, GDF15, ZWINT, OPRD1, CADM3, ADGRG3, VWA7, DIO2, KCNC4, MYL7, SF3B3, FSTL4, BEST1, DONSON, PPIL2,
GOLGA2P5, FANCG, SLC66A3, TUB, OR12D2, TEX13B, CDC27, UBE2K, FBXO24, RAD51, GCK, FAM120A, UBE2A, MTMR8, DNAH2, CEACAM3, CPSF7, DDX23, FRAS1, TBX5, TNKS, PRUNE1, NEU2, CFAP74, ABHD14A,
SETX, FAM86C1P, KIR2DL1, SPDEF, ZNF205-AS1, PSG1, LOC157562, AGFG2, MIP, PLEKHA6, CCL1, POLQ, TCP11L1, ARR3, DOC2B, CXCR1, NUP205, FRMD8, C22orf31, CHRNA10, ART1, ECH1, DTNB, ALX4, SHANK2,
CDH22, CDK1, PRDM10, PLA2G2F, C22orf46P, PPFIA4, RPA1, SCNN1G, MIR600HG, SDK2, RGR, CRYGC, PRR34, RAN, KIF4A, DHFR, SS18L2, STMN1, BNIP3, PLAAT2, RAB40AL, AQR, RASGRF1, INPP1, ICOSLG
